# CPC019 HCC515 6H-BRD-K00627859-10.0

Organism: Homo sapiens
Source: Enrichr library LINCS L1000 Chem Pert
Set type: genes differentially expressed after treatment with a drug or compound
Resource: https://clue.io/

Up-regulated or higher (60):
- ALDOA (aldolase, fructose-bisphosphate A)
- C6orf120 (chromosome 6 open reading frame 120)
- FASTKD5 (FASTK mitochondrial RNA regulator 5)
- HSPA13 (heat shock protein family A (Hsp70) member 13)
- EMG1 (EMG1 N1-specific pseudouridine methyltransferase)
- RTN3 (reticulon 3)
- TCP11L1 (t-complex 11 like 1)
- HSPH1 (heat shock protein family H (Hsp110) member 1)
- CEACAM3 (CEA cell adhesion molecule 3)
- CHRNA2 (cholinergic receptor nicotinic alpha 2 subunit)
- NPEPL1 (aminopeptidase like 1)
- DDX28 (DEAD-box helicase 28)
- ATXN10 (ataxin 10)
- CD58 (CD58 molecule)
- COPS7B (COP9 signalosome subunit 7B)
- INO80B (INO80 complex subunit B)
- HIC2 (HIC ZBTB transcriptional repressor 2)
- IFT74 (intraflagellar transport 74)
- ITGA4 (integrin subunit alpha 4)
- CSGALNACT2 (chondroitin sulfate N-acetylgalactosaminyltransferase 2)
- JMJD7 (jumonji domain containing 7)
- REEP4 (receptor accessory protein 4)
- SPP1 (secreted phosphoprotein 1)
- ADARB1 (adenosine deaminase RNA specific B1)
- ARID4B (AT-rich interaction domain 4B)
- FBXO24 (F-box protein 24)
- ARHGEF18 (Rho/Rac guanine nucleotide exchange factor 18)
- NOP14-AS1 (NOP14 antisense RNA 1)
- ANKRA2 (ankyrin repeat family A member 2)
- CCNB1 (cyclin B1)
- CD27 (CD27 molecule)
- CYP1A2 (cytochrome P450 family 1 subfamily A member 2)
- CHMP4A (charged multivesicular body protein 4A)
- CCDC92 (coiled-coil domain containing 92)
- GAPVD1 (GTPase activating protein and VPS9 domains 1)
- ITSN1 (intersectin 1)
- CLEC1B (C-type lectin domain family 1 member B)
- C6orf47 (chromosome 6 open reading frame 47)
- RREB1 (ras responsive element binding protein 1)
- ASAP3 (ArfGAP with SH3 domain, ankyrin repeat and PH domain 3)
- ATN1 (atrophin 1)
- BEX4 (brain expressed X-linked 4)
- GYG2 (glycogenin 2)
- ZNF813 (zinc finger protein 813)
- AP2B1 (adaptor related protein complex 2 subunit beta 1)
- AMDHD2 (amidohydrolase domain containing 2)
- CD8B (CD8 subunit beta)
- ALDH9A1 (aldehyde dehydrogenase 9 family member A1)
- ALOX5AP (arachidonate 5-lipoxygenase activating protein)
- DRP2 (dystrophin related protein 2)
- MELK (maternal embryonic leucine zipper kinase)
- ITGA2B (integrin subunit alpha 2b)
- ARMC6 (armadillo repeat containing 6)
- HEXB (hexosaminidase subunit beta)
- TANC2 (tetratricopeptide repeat, ankyrin repeat and coiled-coil containing 2)
- OSBPL7 (oxysterol binding protein like 7)
- CAPRIN1 (cell cycle associated protein 1)
- COPS8 (COP9 signalosome subunit 8)
- GYPA (glycophorin A (MNS blood group))
- LOC100505960

Down-regulated or lower (34):
CALM1, HROB, CYP2A7P1, NOX4, CYLD, ADAP2, DAXX, NRG1, PCM1, BBS4, SLC27A3, SMNDC1, HESX1, GARRE1, ASIC2, DNAI2, BLNK, DNAJC24, CCPG1, BIRC3, CALU, DYRK1B, YJU2, NCK2, GPATCH1,
RPN1, BMP2K, ATAD3A, ARID4A, ABCA5, PHKB, JMJD6, KIF5C, DHRS9
